WHAMM
Homo sapiens, CM4AI KOLF21J CRISPRi Gene Perturbation Atlas, Harmonizome

Up-regulated genes (241):
GOLGA8N, CIAO2B, WDR31, SLCO2B1, CYP2A6, ABCA10, CFAP47, MELTF, MISFA, CRPPA, STAG1, MOG, PRH2, PYHIN1, CNDP1, EXOC3L4, PTGER4, ERMARD, ARHGAP20, SRGAP2B, NOX1, MOBP, BLNK, ARL14EPL, OTOF,
DNAJB13, POU2AF1, MYMK, NCCRP1, OR51A7, IZUMO1, NPAP1, NTRK1, ACTR3C, MROH2A, OR52P1, NOTCH2NLB, GUCA1C, ITGA1, SERTM2, PDK3, DND1, DPYSL5, STMN1, DNAJC22, RABGGTA, C1orf116, GALR3, TGM6, SCNN1B,
MARCOL, CFAP184, SHOC2, DUSP9, DRD2, ECE2, ADCK5, PRICKLE1, ETF1, DNASE2B, EFCAB3, H4C9, PMP2, DGKH, OPTC, POGLUT2, SPAG6, RAB25, HHATL, DDX24, CPN2, BRD2, POF1B, TRIM7, PNLIPRP2,
PSKH1, CCDC85B, OLAH, IL1B, CES4A, SLC46A1, PNPLA1, ODAPH, TOR1AIP2, MYBPHL, ARHGEF15, NMRK2, GREM1, SLC18B1, MBD3L3, GPR62, KCNE1, MSMO1, MMP12, IGIP, CAMK2N2, PTH, HCRT, GPR17, OTOP3,
CFAP73, ACSM4, NAPSA, RNF39, LAPTM4B, SLC13A2, NT5C1A, RS1, SLC7A3, PRPSAP2, PCDHB9, NANOS2, DUXB, FAM131C, IL19, IL23R, SMPD3, CTSF, ABCA6, OLIG3, MS4A13, SNAI2, C3orf22, WNT3A, ZNF180,
H1-6, TTC9, HPF1, OR10AG1, SLAMF8, SIX2, CXCR4, FABP12, ST18, SLC2A5, CPED1, OR10A6, GPR39, MMP20, FFAR1, CRB1, ELF2, ANGPTL6, FTMT, DPP6, ALOXE3, DYDC1, CPTP, MED11, ZNF264,
RAD9B, CDH10, GPR149, TRPM8, PRR22, CIB4, GZMM, METTL22, HLF, MORC4, PRRT1B, EXOC1L, MDFIC2, TMEM100, OTOA, SLC30A4, ZAR1, WDR81, SLC39A5, VGLL4, KLHDC1, SLC38A3, GJA10, DNAJC5B, IFNE,
ZNF593OS, CCDC175, GCOM1, SLITRK6, NXPH4, PHOX2A, POTEF, CFAP276, FBXO39, TAS1R2, GJC2, APOC2, CHIT1, OR1R1, ZNF556, COL8A2, IL18R1, TTC9C, VWA3A, POMT1, KLF2, ATP13A4, CARNS1, LRRC24, MIA,
MILR1, ARMC12, SMYD1, KCNV1, HSD3B7, KLF1, DNTT, NHLRC4, LOC102723564, ATP5IF1, NMT2, GIPC3, GFOD1, HES4, LINC02798, CLBA1, VSTM4, GABRR2, OR10A2, C1QTNF1, KCNQ5, NRIP1, SDS, GHRHR, DUSP18,
EHHADH, GJB5, ZIM2, MMS22L, TMEM243, OR2AG2, SRBD1, CABP7, LRRD1, TMPRSS13, PRRG4, KLHL41, KCNIP3, MAB21L2, TEX29, TNFRSF6B
